Organism: Homo sapiens
Source: Enrichr library RNAseq Automatic GEO Signatures Human
Set type: genes differentially expressed between conditions of a GEO RNA-seq study

Up-regulated or higher (250):
ANLN, ANP32E, ARHGAP11A, ARL6IP1, ASPM, ATAD2, ATAD5, AURKA, AURKB, B4GALNT1, BARD1, BCL2L12, BIRC5, BLM, BRCA1, BUB1, BUB1B, CACYBP, CBX2, CCNA2, CCNB1, CCNB2, CCNF, CDC20, CDC25A,
CDC25C, CDC45, CDC6, CDCA2, CDCA3, CDCA4, CDCA5, CDCA7, CDCA7L, CDCA8, CDK1, CDK2, CDKN3, CDT1, CENPA, CENPE, CENPF, CENPL, CENPN, CENPO, CEP55, CHAF1A, CHAF1B, CHEK1, CHTF18,
CIP2A, CIT, CKAP2L, CKS1B, CKS2, CLSPN, CNTRL, DCK, DCLRE1B, DDIAS, DDX11, DEK, DEPDC1, DHFR, DHTKD1, DIAPH3, DLGAP5, DNAJC9, DSCC1, DTL, DTYMK, DUT, E2F1, E2F2, E2F8,
ECT2, ERCC6L, ESCO2, ESPL1, EXO1, EXOSC8, EZH2, FANCA, FANCD2, FANCG, FANCI, FEN1, FIGNL1, FOXM1, GAS2L3, GEN1, GGH, GINS1, GINS2, GINS4, GMNN, GPSM2, GTSE1, H1-0, H2AX,
H2AZ1, HAUS5, HJURP, HMGB1, HMGB2, HMMR, HNRNPAB, INCENP, IQGAP3, JAG2, KIF11, KIF14, KIF15, KIF18A, KIF18B, KIF20A, KIF20B, KIF22, KIF23, KIF2C, KIF4A, KIFC1, KNL1, KNSTRN, KNTC1,
KPNA2, LBR, LMNB1, LMNB2, LYAR, MAD2L1, MASTL, MCM10, MCM2, MCM4, MCM5, MCM6, MCM7, MCM8, MCMBP, MDC1, MELK, MIS18A, MIS18BP1, MKI67, MMS22L, MSH6, MTHFD1, MYBL2, MYO19,
NASP, NCAPD2, NCAPD3, NCAPG, NCAPG2, NCAPH, NDC1, NDC80, NEK2, NEMP1, NSD2, NUF2, NUP107, NUSAP1, PARPBP, PBK, PHF19, PIF1, PKMYT1, PLK1, PLK4, POC1A, POLA1, POLA2, POLD1,
POLD3, POLE, POLE3, PRC1, PRIM1, PRIM2, PRR11, PSIP1, PSRC1, PTTG1, RACGAP1, RAD21, RAD51, RANBP1, RFC2, RFC3, RFC4, RFC5, RFWD3, RMI1, RNASEH2A, RNF26, RRM1, RRM2, RUMY4,
SACK1D, SAPCD2, SGO2, SHCBP1, SIVA1, SKA3, SLBP, SLC10A3, SMC2, SMC4, SPAG5, SPC24, SPDL1, SSRP1, STIL, SUV39H1, TACC3, TCF19, TCOF1, TICRR, TIMELESS, TIPIN, TK1, TMEM38B, TMEM97,
TMPO, TONSL, TOP2A, TOPBP1, TPX2, TRAIP, TRIP13, TROAP, TTF2, TTK, TUBA1C, UBE2C, UBE2S, UBE2T, UCHL5, UHRF1, USP1, VKORC1, WDHD1, WDR62, WDR76, XRCC2, ZNF367, ZWILCH, ZWINT

Down-regulated or lower (250):
ABAT, ABCA12, ABCC3, AC007325.2, ACER2, ACTA2, ADAMTS7, ADIRF, AEN, AGR2, AHNAK2, ALDH4A1, ALS2CL, ANK3, ANXA2, AP000769.1, ARL15, ARRDC4, ARSD, ASB9, ASCC3, ATOSA, ATP8B2, BAX, BCAS1,
BCL6, BLOC1S2, BP-21264C1.1, BTG2, C1QTNF6, CALCOCO1, CAMK1D, CAPN1, CAPN13, CAT, CBLB, CCND1, CCNG1, CCNG2, CD24, CDKN1A, CITED2, CLCA2, CLSTN3, CLU, CMBL, COL17A1, CPEB4, CROT, CSNK1G1,
CUEDC1, CYFIP2, DCP1B, DDB2, DDIT4, DGKA, DKK1, DRAM1, DYRK1B, ECE1, EDA2R, EEIG1, ELF3, EPS8L2, F11R, FADS1, FAS, FDXR, FHL2, FSIP2, FSTL4, FYCO1, GADD45A, GASK1B, GDF15,
GLUL, GM2A, GNS, GOLGB1, GPR87, GRN, GSK3B, GSN, H2BC21, H3C10, H4C8, HES1, HES2, HHAT, HLA-DQB1, HMGCS1, HSPA4L, HSPB8, IGFBP5, IL1RN, IL4R, INHBB, INKA2, INPP4B, IP6K2,
IQSEC2, ITGA3, IVD, KDM4A, KDM4B, KDM5B, KDM6B, KHNYN, KIAA0513, KIAA1217, KLF4, KLF9, KLHDC7A, KLHL24, KRT15, KRT19, LACC1, LCAT, LCE1E, LIMK2, LIPA, LMCD1, LOXL4, LPIN3, LRP1,
MAGED2, MAST4, MBNL2, MCC, MDM2, MIMS2, MKNK2, MSX2, MTRNR2L10, MTRNR2L4, MTRNR2L6, MTRNR2L8, MXD4, MYH14, MYO15B, MYO1B, MYOF, NACC2, NADSYN1, NCKAP5L, NEBL, NECTIN4, NIPAL2, OCIAD2, OLFML3,
OPHN1, PAPSS2, PBXIP1, PGPEP1, PHLDA3, PHPT1, PIK3IP1, PIK3R2, PIK3R3, PLAU, PLCD3, PLXNB1, PLXNB3, PMEPA1, PNRC1, POLH, PPM1D, PPP1R3B, PRAG1, PREX1, PRICKLE2, PRKX, PRODH, PROM2, PRSS22,
PSD4, PSTPIP2, RAB37, RAB5B, RAP2B, RASA3, RETSAT, RFX5, RFX7, RHOC, RHOQ, RP11-295K3.1, RP11-611O2.3, RP11-98J23.2, RPS27L, RPS6KL1, RRM2B, RTL5, S100A11, SERPINA1, SERTAD1, SESN1, SESN2, SH3BP5, SHANK2,
SLC12A4, SLC2A3P1, SLC35F6, SLC52A1, SLC7A8, SMAD3, SMIM10L2A, SOX4, SPATA18, SPTSSB, SULF2, SUOX, SUSD6, SYTL2, TEP1, TGIF1, TIGAR, TM7SF2, TNFRSF10B, TNFRSF10C, TP53INP1, TRAFD1, TRIAP1, TRIM16, TSPAN15,
TSPAN31, TSPYL1, TSPYL2, TTC39A, TXNIP, UBE2H, UCP2, UNC5B, VPS13C, WASHC2A, WBP1, WIPI1, XG, XPC, YPEL2, YPEL3, YPEL5, ZFP36L2, ZMAT3, ZNF217, ZNF219, ZNF337, ZNF488, ZNF552, ZNF561

Set: Discovery P53 Targetome Mcf7 GSE47042 1
Study: GSE47042
